MYC KD HUMAN GSE5823 CREEDSID GENE 2226 UP
Homo sapiens, ChEA3 benchmark signatures

Content: genes that go up after a single transcription factor is knocked out, knocked down or overexpressed (GEO study)

Genes (232):
ABRACL, ACTC1, ACVR2B, ACYP2, ADCY2, AFF2, AGPAT1, AIF1, ANKRD33, AP4M1, ARC, ARF5, ATOX1, AUTS2, BAIAP2-DT, BHLHE40, BMS1P1, BRD9, C1QTNF4, C3, CA9, CAPN10, CASP14, CASP7, CBLN2,
CC2D2B, CCDC12, CCNG1, CCNT1, CCT8L2, CDC14B, CDIP1, CECR2, CELA3B, CELSR1, CFAP70, CFH, CHN2, CHST1, CIC, CKAP4, CSAG3, CXCL9, CYP2C19, CYTH2, CYTIP, DAAM2, DEFB127, DIRC1, DLEU2L,
DNAL1, DONSON, DTWD2, EBPL, ECHDC1, EGFL6, EIF2D, EIF5, ELP2, EMILIN3, ENTREP1, EPM2A, ERP44, FAM171A1, FAM174B, FAM216B, FAM224A, FAM47A, FAM50B, FGD4, FHL5, FIBP, FIGNL1, FKBP15, FOS,
FRMPD1, FXYD6, GABRA6, GALNT6, GASK1A, GHRLOS, GLB1L3, GPAM, GPC6, GPLD1, GPN1, GRB10, GREM1, GSTZ1, GUCY1B2, H2AC14, H3C1, H4C3, HDAC10, HEMK2, HEXA-AS1, HLA-G, HLCS, HMGN2, HOXB6,
HOXC-AS3, HPS4, HS3ST3A1, IL6ST, ILF2, IRF2BP1, ISL1, KCNJ13, KIR2DS2, L1TD1, L3MBTL2, LEF1-AS1, LETM2, LINC00301, LINC00467, LINC00563, LINC01343, LY6H, MAGOH, MAP3K1, MCEE, MFSD1, MIR210HG, MOCOS, MOK,
MUS81, MYCBPAP, MYOD1, N4BP2L2-IT2, NBPF1, NDP, NDUFA10, NDUFB2-AS1, NDUFC1, NEU1, NHLH2, NNT-AS1, NOB1, NTF4, NUDT16L1, NUP210P1, OFD1, PAIP2, PCGF5, PGAP4, PGM2, PHF6, PMFBP1, PNKP, PODN,
POLN, POLR3GL, POMT1, PPM1M, PRR15, PRR30, PSME3, PYM1, RAB10, RAC3, RARRES1, RBMXL2, RBX1, REXO1L1P, RGR, RNF121, RPP25, RPS4XP6, RPUSD4, SCFD2, SDHD, SH3RF3, SHD, SHISA5, SLC15A1,
SLC16A4, SLC22A23, SLC24A2, SLCO1B1, SNORA72, SOX14, SP140, SPATC1L, SPSB2, SPTA1, SREK1, SRGAP2C, ST6GALNAC6, SUGP1, SURF4, SUSD6, TASOR, TDRD9, TECPR2, TM4SF20, TM9SF4, TMEM185A, TMEM216, TMEM26-AS1, TMEM61,
TMEM9, TMPRSS4, TMSB4Y, TOGARAM1, TPPP2, TPSAB1, TRIM65, TSSK3, TST, TYSND1, UBL4B, UCHL5, UQCRB, VEGFA, VGF, VWA8, WFDC2, WFDC9, XAB2, XRN2, XXYLT1, YARS2, YY1AP1, ZBTB49, ZCCHC8,
ZFP14, ZNF143, ZNF257, ZNF333, ZNF354C, ZNF581, ZSWIM8-AS1
